Set: CPC006 VCAP 24H-BRD-K10705233-40.0
Species: Homo sapiens
Database: Enrichr library LINCS L1000 Chem Pert
Set type: genes differentially expressed after treatment with a drug or compound
Resource: https://clue.io/

Up-regulated or higher (32):
BATF, ARHGEF18, NPHP4, CEP72, KCNJ5, CDC25B, CDKN2D, APOE, TOR1AIP1, NOTCH1, HNRNPA3, ARHGAP19, DNAJB4, CBLL1, CASP6, PKP3, ADH5, ESYT1, PTPRC, IFT74, AKT1, BET1, GAPDH, ATP2B3, NAXD,
CALM1, STK10, CD33, DSG2, ARHGAP22, CHCHD7, CRADD

Down-regulated or lower (5):
CD68, IGFBP1, P4HA2, ODR4, ADGRE3
